Gene set: SA-1459830
Species: Homo sapiens
Database: Enrichr library LINCS L1000 Chem Pert Consensus Sigs
Set type: genes differentially expressed after treatment with a drug or compound
Resource: https://maayanlab.cloud/sigcom-lincs/#/Download

Up-regulated or higher (249):
NDP, STMN2, CRBN, APMAP, TRIM2, SYNE2, TRIM22, SPON1, ADD3, FAR2, CFAP69, NPY, TOX3, SLC38A1, DEPP1, KRT20, WFDC2, RANBP2, PRRG1, DNAJC6, CKS1B, SSBP1, FXYD5, MOXD1, RTN1,
HEPH, C3, FILIP1L, SOD2, CCNB2, S100A8, SERPINA1, HMGN5, PCLO, LBP, INSIG2, SESN1, CCDC86, IRS2, SNAP25, SORBS1, RSL24D1, CAV2, SPOCK1, ACSM3, TLR4, HOXB2, MYH11, TXNIP, CIAO3,
IPO13, MPO, NPIPB3, CIDEA, CLGN, PELI1, APOD, ATF3, RABGGTB, ADH1B, ELOVL2, BLNK, RPL10, KHDRBS3, HOXB7, ARHGDIB, TRAF5, ZBTB18, PEX11A, AMACR, POLR2K, SIGMAR1, KRT15, PROM1, SERPINF1,
CDHR1, PIK3IP1, PLAAT4, MAOB, MYLK, FCMR, ARHGAP29, VPREB3, AGTR1, CD52, TOB1, MT3, RETREG1, LUM, LOX, SCML1, S100A9, GABRP, TBXA2R, NIT2, RPS17, CFB, MRPL13, HMGCS2, SLC26A2,
SFRP4, GBP2, CHN1, ZMYND8, TPRKB, TMEM106C, PCP4, HOXB6, CYP39A1, MME, CD44, TCEAL9, UNC50, NNMT, ELOVL5, OLFM4, CST6, CRYM, UBB, SORL1, CDC25B, NCAPD3, TFPI2, SYBU, RAMP1,
DYNC2LI1, MPHOSPH6, GYPC, ALOX5, IL7, VAV3, NAT1, IL7R, MANSC1, C6, TPGS2, TMEM158, CAPZA1, ITGB3BP, VTCN1, UBAP2, SERPINA3, CNIH4, LEF1, CEACAM1, IFT74, CYP1B1, ACTG2, MNS1, PLN,
UBE2B, NMI, SDC1, TKT, COQ8A, GNG12, SNRPD3, MMP7, ABCC5, DENND2D, PRKAR2B, GDF15, EIF5B, C7, SRGN, ITIH3, TMT1A, NARF, PCCA, SPA17, MECOM, TXNDC9, ZBTB20, GRAMD2B, NME5,
ADRB2, CXCL14, KRT14, HSD17B2, TRIM13, CKS2, SLC3A1, UFD1, GMNN, TMEM123, EMC2, SMS, PCK1, CDT1, KRT5, FPGT, SPAG16, GC, PLIN1, MAPK10, AGPAT5, CP, CFI, IGFBP5, SERPINA5,
PALMD, HLA-DOB, PDCD4, PRKACB, APOC1, MYBL1, OSER1, IGLL1, NT5E, RAD51AP1, PCNA, CCL2, THYN1, GCA, IKZF1, ACSL5, RAP1A, NPY1R, A2M, PAGE4, ECM1, RLN1, LTF, LYL1, THBS1,
KIAA0753, E2F2, CDC45, FZD6, EFHC2, HILPDA, CENPU, PIAS1, CALML4, HGD, CDO1, CPM, SPINK1, SCRG1, SCGB2A1, AKR1C3, LIMS1, AHNAK2, F3, KRT17, PIR, ABCD3, ZBTB16, EFNA1

Down-regulated or lower (244):
MX1, HSPB8, IFI6, ODC1, JUND, MYCL, PRDX1, ZNF512B, TCN1, PBX1, CHFR, COL6A2, LAMP5, CRIP1, ABAT, MAPK6, INHBB, MEX3C, TYMP, ADO, FERMT2, RELB, GPX3, TIAM1, ICAM1,
CDC42BPB, LPP, KAZN, LYPD3, PHLDA2, ENPP2, RUNX3, IDH1, NOTCH3, DLC1, USP48, HNRNPM, ISCU, PFKP, DLX2, INAVA, PLAC8, USP46, PDGFC, SMAD7, COLEC12, DYRK1A, SSH1, SIDT2, HOMER1,
GALNT12, PAPSS2, ERBB4, IFI44L, ISG15, CDV3, PLD3, PLPBP, CNPY3, TGFB1, TRIM16, FCGBP, COL9A3, PNMA1, ABL1, DENND5A, P3H2, OLFML2A, MFAP2, TIMP3, WWC2, SERPINB2, TSPAN4, CRISPLD2, PCGF2,
ABCG2, PPP1R13B, BCL3, PODXL, CERK, PLEKHM1, EPHX1, RBP1, COL5A1, TLK2, NXN, NRP1, ANOS1, GALC, ANXA2, VWF, DENND1B, LGALS1, TNFRSF17, IRF7, SUMO3, ANXA5, QKI, S100A10, SLC9D1,
KLF4, ZBED2, CST3, CRABP1, IGFBP4, TNS3, SLC27A3, ST3GAL5, GAS1, UAP1L1, POSTN, GNAS, SPATA20, HSPA8, SLC6A14, ITGAE, SLC2A10, SQOR, ATP13A2, ID1, ITGB2, HMOX1, CKM, BMP7, SOWAHC,
CITED2, CTSZ, FBXO11, SAMD4A, CCNI, RXRA, MUC5B, TNNC1, STC2, GM2A, ABHD4, MLPH, DAPK1, TCF7L1, NOP53, VASH1, NUCB1, ADGRG6, ZZEF1, UPK3B, TLE2, LAMC1, GRAMD4, SET, NLRP2,
RPS6KA2, BMP2, CHST15, ALCAM, CREB1, ITFG1, PFKL, BCAM, FZD2, SOX11, RBMS1, LMCD1, CLTB, APBB2, MSLN, CD93, RBM47, COL6A3, LAMP3, ATP2A2, USP13, FBXL12, BCAS3, CA2, MX2,
SPATS2L, AGR2, P2RX4, MPPED2, EEF2, CLIC3, BAG3, PLLP, FBP1, CYP4B1, MAST2, NR1H2, CYP26B1, NUAK1, CADM1, MEX3D, COTL1, KRT19, CCDC92, TNNT1, COL5A2, ACTC1, KRT13, AUTS2, EPHA2,
ST6GALNAC2, IMPA2, IL1RN, CLIP2, TNFAIP2, HAS2, PMP22, TFRC, SUPV3L1, KLK11, IL27RA, GALNT1, FN1, LGALS2, DKK1, KYNU, PLBD1, CAPG, PLK2, MYOF, SRC, FKBP11, SYNJ2, SPOCK2, CXCL9,
TRIM37, TOR1A, MAB21L2, ANXA6, SORBS3, SERPINB4, SPEN, LTBP3, ALDH3B1, PHLDA1, RRAGD, SOBP, UGDH, PALLD, PTP4A2, GATA6, EGFL6, SPRR3, ACKR3
